Organism: Homo sapiens
Source: Enrichr library LINCS L1000 Chem Pert Consensus Sigs
Set type: genes differentially expressed after treatment with a drug or compound
Resource: https://maayanlab.cloud/sigcom-lincs/#/Download

Up-regulated or higher (246):
ABCA2 ACSL3 ADGRA3 AGRN AGT AIM2 ALDOB ANP32E ANXA10 APOBEC3B ASPN ATAD2 ATOX1 BAD BCL2L1 BGN BIK BIRC3 BLNK BMP4 BRCA1 C1RL CBX3 CBX6 CCNA1
CD3D CD74 CDK14 CFB CHD1 CHEK1 CHI3L2 CHN2 CIB1 CKB CKS1B CKS2 CLUH COG2 COL3A1 COL5A1 COL5A2 COMT CORO1A CP CREBBP CST7 CXCL1 CXCL10 CXCL13
CXCL2 CXCL3 CXCL6 CXCL8 CXCL9 CYBRD1 CYP26B1 DAXX DENND2D DKK1 DLD DNAJC2 DNAJC9 DUS4L DVL1 EFHD1 EIF2AK1 EIF4G1 ELOB ENPEP ENTPD1 FAM3C FANCI FBXW4 FSTL1
GADD45G GALNT2 GNAI1 GOLM1 GPNMB GRB7 GTF2I GUCY1A1 HAL HLA-DRA HPGD HPRT1 IFI44 IFIT1 IFT25 IGF1 IGF2BP3 IGFBP1 IKZF1 IL2RB IL32 IQCE IRS1 ISG15 ISOC1
ITGB4 JADE2 JAG1 JMJD6 KAT6B KCNJ16 KCTD5 KEAP1 KLHDC10 LMO4 LSM5 LSM8 LSS LTF LUM LY96 MAN1C1 MAPKAPK3 MAZ MCM7 MCUR1 MEA1 MEPCE MICAL2 MRPL28
MST1 MT1F MT1X MTMR4 MXRA5 MYH10 MZB1 NAMPT NBPF10 NDC80 NDUFV2 NECTIN3 NMT1 NPRL2 NQO2 NT5E NUCKS1 NUDT1 NUMA1 NUP133 NUP153 OAS1 OSBPL9 PAF1 PAK4
PBK PDP1 PFN2 PGAP3 PGGHG PHTF2 PILRB PLA2G4A PLOD2 PLSCR3 POLR2J POMZP3 POP7 POSTN POU2AF1 PSMG2 PSRC1 PTHLH PTPRCAP RAB38 RALBP1 RAMP1 RANBP1 RARRES2 RBM15B
RELB RFC5 RFTN1 RNF128 RNF138 RNF187 RPA3 RRP12 S100A7 SAC3D1 SAP30 SELE SH3BGRL SH3GLB2 SIRT3 SLC19A1 SLC26A2 SLC2A6 SLC35A3 SLC39A14 SLC39A4 SLC5A6 SLC6A8 SMARCA1 SMC1A
SMC2 SMYD2 SNCA SPTAN1 SRPK2 STAG2 STAT1 STK39 STUB1 SULF1 SULT1A1 SYT17 TBL2 TCF7L2 TENM1 TESK1 TFAM TFR2 TMC5 TMCC2 TMEM106B TMEM158 TMEM176A TMEM176B TRAP1
TRAPPC3 TRIM14 TSPAN12 TTK TUBB4B TYRP1 USP18 VCAM1 VEGFA VNN1 XAF1 XCL1 ZBTB16 ZIC1 ZMIZ2 ZNF12 ZNF318 ZNF395 ZNF43 ZNHIT1 ZWINT

Down-regulated or lower (247):
C5AR1, PLCB1, PRKAR2B, KRT19, AMIGO2, OPN3, ADAT1, SCG3, CYBA, CDH2, CRYAB, PGC, MPPED2, KLF2, LAMP5, RIPOR2, ABHD4, TSC22D3, NPIPB3, PLCXD1, PELI1, HACD2, MMP19, DENND5A, KDM5D,
BICD1, TFF3, ADM, SFTPD, S100A9, UNC13B, XBP1, DHRS2, STC2, ERP29, DNAJB6, NANOG, CD200, TIPARP, SLC2A3, ZW10, SERPINB2, SLC39A8, DUSP5, ACKR1, AQP1, TUFT1, AQP3, SPON1, FRZB,
SCGB2A1, PIP, ACLY, MFNG, UGT2B28, DUSP1, AGR2, ITGA5, GPX3, EMX2, ADIRF, CTSE, TM4SF1, USP9Y, ATF3, TXNIP, CEACAM6, GLTP, ADIPOQ, S100A10, ADH1B, FGF13, ATP8A1, CDH1, PRKD1,
CHAC1, NEDD9, CRIP1, EEF1A2, BCAT1, RASIP1, TCEAL2, STMN2, DACT1, OXSR1, CD36, AUTS2, AKR1C3, TPD52L1, TMED3, ANOS1, SFRP1, GJA1, SERPINA1, TOB1, IL18, GNAS, TIMM9, ANK2, TMED10,
RTN1, IQGAP1, DUSP11, DACH1, PLP1, SYNM, SELL, NAP1L3, LHFPL2, CPM, FABP4, S100A8, TMBIM6, FHL1, BHLHE41, MECOM, MYLK, WWC1, KRT7, TFF1, MYOF, TLR4, TFAP2C, ACAA1, DEPTOR,
BTBD3, HOPX, CTH, P3H2, MAP1LC3B, LYN, LPL, MUC16, KIF5C, LEPR, SCGB2A2, CTSZ, PLEK, QKI, BEX1, L1TD1, PCSK1, MN1, PRKCA, SCNN1A, PXDN, SESN1, CFD, PDZK1, ANXA1,
ZFP36, SPINK1, COG7, EIF1AY, PPP2R5A, LRRC32, FXYD3, OLR1, ACTC1, RPA2, XYLT1, TGFBI, ADCY7, MGLL, CYTL1, MAP4K4, TACC1, ACTG2, PAPSS2, LXN, TSPAN13, EDN3, PTX3, NLGN4X, ITGA6,
SOX17, BAALC, PRAME, IFNGR1, PLIN1, DDX3Y, VSIG4, MYH11, ESR1, LGR5, USP3, FCN1, FMOD, SPP1, RCAN2, LYVE1, LMCD1, HK2, PTGIS, ID4, LTA4H, BEX4, NR1H2, MFSD1, ADAMTS1,
FGR, SORBS1, SERINC5, CLEC2B, PMP22, WIF1, HMOX1, VLDLR, CSTA, PTGER2, DLK1, DLST, GSTM3, CDC42, HSPB8, RAB4A, SLC12A2, GABRE, TPPP3, TMEM47, NID2, ATP1A2, CHI3L1, IL1R2, COBLL1,
RGS4, NPTX2, CYP4B1, THBS1, GALNT12, STK10, EDNRB, RPS4Y1, EMP1, PGD, KHDRBS3, NPM1, PLEKHM1, CNR1, TIMP4, CHRDL1, PARP1, AKR1C2, NDNF, THBS2, ATP10A, ABCA8

Set: Vildagliptin
